Organism: Homo sapiens
Source: Harmonizome dataset LINCS L1000 CMAP Chemical Perturbation Consensus Signatures
Set type: small molecule perturbation
Association: gene-small molecule associations by differential expression of gene following small molecule perturbation
Measurement: gene expression by L1000 assay

Increased expression (217):
PANK2, PRSS16, PFKFB3, FAM149A, PPP1R1A, BANP, IKBKB, ST7, ERCC5, BTN3A2, ING2, NOTCH2, GATAD1, ZNF133, BNIP3, MRTFB, PER2, GBP2, RESF1, MAVS, HPS4, ASCC1, PARP16, VPS54, ZBTB3,
MORC2, DGS2, TMX4, CCL4, C2orf42, SF3A1, CAT, PPWD1, TOP2B, ARNT, RAPGEF2, SIDT2, MARF1, HGD, ADGRG2, SMC4, NCOA1, AREG, TRAPPC11, BTN3A1, DDRGK1, CLCN3, SETDB1, LCMT1, VPS16,
ZBTB5, PKNOX1, GCLC, ST13, CMTR1, UBE2L6, LRRC47, CASP3, AFF1, USP1, PRAME, IRF2, WBP1L, PLOD2, PATZ1, ALMS1, HOXD11, KATNBL1, SAMM50, LYRM1, ZBTB40, OS9, RXRB, ZSCAN31, OFD1,
H2BC21, ZNF764, CYTH1, ERLIN1, GYG1, MOK, MLLT3, BTN3A3, PIKFYVE, MBNL1, ARL4A, TKTL1, DECR1, NCKIPSD, EIF4ENIF1, FAM184A, COASY, PPP1R8, KLHL2, PRPF3, NCAN, ROPN1B, SUN2, DHX29, FBXL5,
ATMIN, KIF2C, SCAPER, TRAF3, PRF1, ZC2HC1C, MFSD1, CRNKL1, ALG6, ATAD2B, ETFDH, TMEM127, UPF3B, PAPOLG, SMARCD3, ARHGAP17, E2F6, SELENBP1, NELFE, CCL5, ZNF200, NR0B1, ALOX5, ERBB4, ANKMY2,
CASC3, IL10RA, IL4R, TSPYL5, POLDIP3, AKAP9, CUL7, ZNF184, MED8, SMCO4, INTS6, UFSP2, KIAA0232, PRSS21, DENND4B, RSBN1, BTG2, MTMR1, FAM111A, ZCCHC14, CYRIA, TOMM70, PRDM2, NXF3, NDST2,
TEX30, TMBIM1, OSBPL11, SLC7A8, FECH, LALBA, NRTN, ME3, DPF2, CCPG1, KIF2A, IL1R1, CUL4B, MRFAP1L1, KIF5C, FNBP1L, HBB, GOSR1, THRA, SAP30, PFN2, ZNF165, LMF1, TRIM52, ABCC10,
CBX7, PDS5B, SYNRG, KIF22, BAZ1B, PDIA5, TENT4A, ZKSCAN4, RETREG3, BTN2A1, PRC1, ATXN10, ATP2C1, PHF8, CRISP3, ZSCAN18, DZANK1, TRIP4, RUBCN, RPH3AL, YJU2B, PHF21A, ITGA2B, DDX23, YY1AP1,
DNAJB1, WDFY3, EPHX1, MTMR3, GOLGB1, NFATC2IP, TP53BP1, TUT7, CRY2, LUC7L, TBC1D13, TBC1D5, FGB, FRAT1, NYNRIN, HECA, SEC24B

Decreased expression (277):
CRYBB3, FGF22, MDM4, ATF7, FBXW10B, SPRY4, CHRM5, EXOSC5, CDK6, CYP27A1, F2RL2, INO80D, ETV3, VPS53, HACD3, RAB5C, HNRNPA0, VASP, GJB3, GPR3, POM121L2, AKT2, CHRNA9, HNRNPAB, MCAM,
ACSM1, MYH15, HNRNPK, PFKFB4, OR7C2, GJB4, FNTB, APAF1, SCNN1G, GLRA1, TIMM22, METTL16, F2RL3, RAPGEF1, CHRNE, TAAR3P, BCCIP, SLC2A4RG, TMEM209, FOXL1, SIRT2, GRPEL1, TBC1D29P, DNAJC10, SLC2A9,
LOC100130331, EFCC1, SPPL2B, DCHS1, OR7C1, HES2, OR2H2, TINAGL1, C1QBP, SSX7, DCAKD, AP1S1, ITPRID2, GP2, LRRC37A4P, CALD1, HYDIN, GDAP1, SLC10A2, ARMC7, RAB3GAP1, CLEC1A, GPR31, KCNIP1, URI1,
PXMP2, IGFBP7, OPRD1, DDX42, LCE2B, PDPN, APBA1, LOC202181, DNAJB5, FEZ1, ANXA2P2, FAR2, RAB35, TMEM143, ZC3H15, ITGA6, IKZF4, PREX2, IMPG2, HP1BP3, UGT2B28, HNRNPUL2, TBX10, CHD1, ACVRL1,
LGALS4, FSHB, ETV6, DBH, ZNF428, BAX, HEYL, GATC, NYX, DDA1, SKP1, EYA4, CCNK, HMGA2, KMT5A, RAC3, KCNJ9, PACC1, SLC22A6, JAK3, DRG2, BPY2, SLC6A13, OXA1L, CDC14A,
ABO, KIF5B, SLC9A3, CNR2, ACYP1, ALDH1B1, DOC2B, HSPA9, CYBA, GPR20, ZXDB, ATF6B, RGS1, RPS6KA4, SARDH, MRPS15, RBMS3, DIO3, TH, SPHK1, HIVEP3, XRCC2, MYO1B, XAF1, NTM,
AMELY, COX6A1, MOCS3, TNFRSF10C, ZNF550, SCNN1D, NDUFA2, FBXO38, NUDT21, COL4A2, MYO1C, SIGLEC9, EIF5A, ATXN2L, PMFBP1, EIF2S3, HMHB1, PLEK2, PDPR, LLPH, IFIT1, NDUFAF4, MC5R, EXOC5, BTNL3,
SAMD4A, ALDH3B2, CCND2, F2R, TRIM31, ARR3, UROS, GART, LBX1, LGALS1, SCN7A, FXN, ART4, CHD2, SGCA, GDNF, TACR2, CDSN, C19orf53, MRPS12, PRDM11, FAM76A, LGALS2, SSB, KCNK13,
PPP1R14B, NOP16, AGPAT5, RBM39, RNF128, HOXB1, NXPE3, RAB8B, LSM12, SLC18A1, SEM1, CADM4, RALGPS2, NEFM, KLHL4, PRR34, RASA3, TRHR, POLR2J2, PLEKHJ1, DDX51, DUSP10, ABR, TRPC5, IBA57,
SRSF10, GSN, SIRT5, IFI44L, NTF3, ACOT8, DCAF16, UBTD1, GNG5, AVPR1B, TUB, ZNF385D, TMSB4Y, NUTF2, EDA2R, GSK3A, MST1R, EMCN, CAVIN1, MRPL41, VDAC1, CZIB, ZMAT3, GKN1, DIPK2B,
SSX3, DHX35, PDK1, DGKQ, PPP5C, RPS27L, SAP30BP, TPI1, FANCL, NREP, CRHR2, TMEM59L, HRH2, MRPL24, CLDN18, HS1BP3, PDE6G, SLC35F6, CANX, SPATA31F2P, GTF2A1, GPC4, ERF, ELOC, ART1,
EFNB1, PTENP1

Set: BRD-K33710385
